Oncogenomic Esophageal Directed Gata3 GSE142556 1
Homo sapiens, Enrichr library RNAseq Automatic GEO Signatures Human

Study: GSE142556
Set type: genes differentially expressed between conditions of a GEO RNA-seq study

Up-regulated or higher (250):
MYLIP, ZNF761, PTPN13, CEP290, ARRDC3, NEMF, GAS2L3, NBPF8, KBTBD6, ELOCP19, COL6A3, FGF14, RPS27, MTRNR2L8, TOP2A, TPR, BUB1, ZNF471, NPM1P23, FASTKD1, USP47, ZNF875, CCDC25, CDKN1B, PSG2,
SMC4, RP11-385D13.1, SPDYE11, TLCD4-RWDD3, CENPI, ZNF304, NUCB2, SLTM, HYPK, KPNA5, EIF2S2P4, HAUS4, SETD5, CCDC77, AC012314.6, AC012314.1, MTNAP1, SNRPFP1, SPARCL1, USP8, RP4-777O23.3, CEP350, CCDC192, AGER, ZNF302,
AC012314.4, LARP7, TTF2, CCDC18, PHF3, ZRSR2P1, FRG1, ZBP1, LIN52, SNRPEP4, PRRG3, EIF5B, PHF12, ZNF792, PGAM1P5, PLCH1, DIS3L, RP11-293I14.2, DASS-161H22.6, HSP90AB2P, KIF20A, KMT2E, MRE11, GPM6A, SGO2,
AC112229.1, SMC6, USPL1, MPHOSPH8, BDP1, SMIM11B, INTS4P1, STAG3L2, CCNYL2, DLG4, ZNF436, DLGAP5, RUMY3, AMIGO3, RPL41P2, LMO7, ADAMTS20, HLA-DRB1, TIPE1, DDIT4, PROCA1, NID2, POTEE, STARD13, CH17-5A7.1,
RP11-641D5.1, EIF3CL, RP11-793H13.10, MLH3, GTF2IP1, CTD-2287O16.1, RPL15P3, NPIPB5, NBPF10, CCAR1, PNISR, AC012314.2, CKAP2L, SYTL5, RPS18, CENPE, MPHOSPH9, BUB1B, PRPF38B, RP11-77K12.1, ASTN2, BTBD7P1, SPDYE2, NIPBL, RPGRIP1L,
THOC2, KCNJ2, RP11-325O24.5, UGT1A8, AC110926.4, TASOR, RP11-468E2.1, C17orf75, KNL1, KCNE2, ZNF691, SEPTIN7P2, DDX55, ZC3H13, CTD-2116N17.1, FCAR, ASCL5, SCAND2P, RPAP2, FRA10AC1, NKAPD1, ARMC10P1, RP11-592N21.1, USP6, BMPR1B,
RP11-134F2.8, PCDHGA1, ESF1, URAHP, PDIK1L, RP11-651P23.4, SLC18A2, SDAD1P1, LUC7L3, KIF20B, PI15, RP11-295P9.13, ZNF566, OTX1, FP325317.1, NPB, KTN1, AC008522.1, BZW1P2, RWDD1, ZNF391, PIMREG, MYO1G, ATP6V1G2-DDX39B, MTRNR2L4,
NEK2, NSA2, CNTRL, FOXD4L5, TNFSF13B, PTMA, MTRNR2L10, CFHR4, CWF19L2, MKI67, MIPOL1, PPIG, ZNF510, PLAG1, MT-CO3, FAN1, HMGN5, RP5-890O15.3, TBCA, CADM1, RP11-726G1.1, H4C15, NEK1, ASLP1, SINHCAFP3,
MTRNR2L1, RP11-536C10.3, CHD9, PLCE1, AC255361.1, RP11-564D11.3, LILRB1, RPL23AP2, FGF23, SCAF11, RSBN1L, TIPE3, SRSF11, HMGB1P5, RBM22P2, KIF14, CATSPER2, CPAP, WASH3P, ZNF33A, AC010547.9, UPF3B, RP11-209M4.1, TAX1BP1, RDH5,
NCOR1, ZFP90, NDUFS4, CCDC34, CYP1A1, MSANTD2, ZNF84, CENPF, NUSAP1, TRIM66, HMMR, IL15, RP11-460N11.2, ZNF816, NSRP1, AC012314.5, LLNLF-187D8.1, SPIN3, UBE2SP1, ASPM, AC012314.3, TCAF1, HERC2P4, PMS2, RP11-439L8.2

Down-regulated or lower (250):
XCL2, NDUFAF8, SCAF1, DIO2, SLC16A3, CTC-487M23.8, HSPB1, C8orf82, FTL, KLF6, RABAC1, IER5L, CAVIN1, RAVER1, AC006486.9, VPS37B, TLNRD1, AGAP12P, LIMS3, CXXC5, FOXC1, FOSL2, LYPD3, RP11-286N22.8, MIDN,
EGR2, GIPC1, ABHD17A, MEX3D, PCSK1N, GPC1, TMEM160, BCL2L1, GDF15, CCN1, RPL8P2, BASP1, CTXN1, LY6E, PDF, LOC102724560, KRT19, IRF2BP2, RPL9, UBE2S, PTMS, HSPB8, PKD1P1, PHLDA3, FJX1,
JAG2, SLC20A2, SERINC2, AMIGO2, KCTD11, QSOX1, KRT8P18, ABHD14A-ACY1, RPUSD1, ZC3HAV1L, ROMO1, PPP1R14B, POLRMT, CYBA, ZNF787, ARPC1B, CHCHD10, ENC1, CMTM3, LRFN4, PGP, SNX18, TMEM158, EMC10, VPS37D,
CH507-42P11.8, GPRC5A, ADM, AMOTL2, CCN2, FOXQ1, MBOAT7, NDRG1, IRS2, NR2F6, CEBPD, AC024592.12, RPL12P15, SLC2A1, SACK1H, CHPF2, ZYX, FBRSL1, SHANK3, CITED4, NR4A1, DOK7, AL031664.1, MAP7D1, SEMA7A,
HES4, RAB5IF, RPS9, ACTN1, EXOSC4, ATP6V0C, KLF10, RP11-111F5.2, SFN, PPP1R13L, HNRNPA0, ATP5F1AP1, MED16, SLC35A2, RHOB, AC019050.1, NEDD9, ZNRF1, PELI3, LKAAEAR1, DKK1, KCNK15, DUSP6, PHLDA1, KRT17,
EXOSC6, SSNA1, RAP2B, LAMTOR1, ZFP36L2, TTYH3, LRRC73, TSR3, SOX9, STUB1, MAP3K11, EMC6, PDP1, PRRX2, CGB3, MIF, LSP1, AK1, NUS1P1, BACH1, FERP1, FOSB, JUNB, EPHA2, DUSP5,
PTHLH, MCL1, R3HDM4, QRICH2, MTCL3, CITED2, SOWAHC, AD000091.3, CKMT2, NR1D1, RELB, MZT2B, MGAT1, HOMER3, RP11-1012A1.4, JUN, ZNF296, ID1, DUSP4, RP11-574E24.3, GPR75-ASB3, EGR3, AC011330.5, KRT7, NGFR,
IRX2-DT, SPDYE2B, RAB11B, HES1, MNT, UBE2M, GJD3, HYAL2, ZFPM1, AP5B1, RP11-697E2.7, CD276, YDJC, SQSTM1, CTAGE4, TACSTD2, NICOL1, VCPKMT, CTU1, PYCARD, RP11-1223D19.2, PITX1, TRIB1, PIM3, JSRP1,
JUND, PNMA1, C1orf122, AC004980.7, DNLZ, SHB, MYC, H1-10, PHETA1, CYB561D2, LOXL2, TUBB3, RP11-1035H13.3, NRARP, CEBPB, H4C14, MAFK, TBC1D13, MYADM, KLF7, SDC1, KRT10, ERRFI1, TGFB1, FSCN1,
ZNF628, LRRC8A, FAM89B, CRELD2, MAFF, TIPARP, RP11-977G19.10, SLC6A8, COMMD5, TP53INP2, CBARP, GUK1, CENPB, CLDN4, CXCL8, DOHH, NUAK2, TNFRSF12A, TSPO, PKP3, ZNF316, DAPK3, CHIC2, BBLN, BCAR1
